Organism: Homo sapiens
Source: Enrichr library LINCS L1000 Chem Pert
Set type: genes differentially expressed after treatment with a drug or compound
Resource: https://clue.io/

Up-regulated or higher (98):
PGM1, ATP2B3, RBMS1, ERBIN, KCTD14, MAPRE2, CLOCK, ITGBL1, CHPF2, OPRPN, KCNJ9, TAPBPL, PRMT2IP, MDN1, TCP11L1, NR4A1, KIAA0894, PSORS1C2, CCN2, PYGO1, PIN1P1, EPB41L1, ABCA6, C5, MACF1,
ATG3, TPI1, CROCCP3, KDR, MAP3K7, RBPMS, MARF1, HTR2C, APEH, INHBE, KLK2, ALG12, KDELR3, HSP90B1, NTS, GUF1, KLK10, ITGB5, NPM1, MBNL1, CDC42, KLHL27, ATXN2L, ARHGEF10, SRCAP,
ATP6V1E1, ZXDB, MLNR, RABGAP1, CDX1, CETN3, CLN8, KERA, NRXN2, SOS2, MPP3, NCKAP1, ACTL7A, IMPG1, HTR3A, AKIRIN2-AS1, SNHG20, COL4A4, OTOF, ENDOU, MTERF4, SLC29A1, ASAP2, TDRD3, HR44,
SNTB2, NPRL3, PRR5, GNL3L, PLA2G2E, PRPF18, OLFML2B, LOX, CYP1A2, TBX10, SIKE1, BNIP3L, PATJ, ZXDC, SERPINA6, RENBP, MEAK7, AP1S1, EIF4E, XRCC4, KIR2DL2, PPP6R1, NEMP1

Down-regulated or lower (132):
- ABCF3 (ATP binding cassette subfamily F member 3)
- ABCG1 (ATP binding cassette subfamily G member 1)
- ABI2 (abl interactor 2)
- ACAP1 (ArfGAP with coiled-coil, ankyrin repeat and PH domains 1)
- ACO2 (aconitase 2)
- ADCY9 (adenylate cyclase 9)
- ADGRE5 (adhesion G protein-coupled receptor E5)
- ADRB2 (adrenoceptor beta 2)
- ADSS2 (adenylosuccinate synthase 2)
- ALAD (aminolevulinate dehydratase)
- ALOXE3 (arachidonate epidermal lipoxygenase 3)
- ANAPC5 (anaphase promoting complex subunit 5)
- ANG (angiogenin)
- ANXA11 (annexin A11)
- AP1S2 (adaptor related protein complex 1 subunit sigma 2)
- APOC2 (apolipoprotein C2)
- ARHGAP35 (Rho GTPase activating protein 35)
- ARRB2 (arrestin beta 2)
- ASF1A (anti-silencing function 1A histone chaperone)
- ASIC2 (acid sensing ion channel subunit 2)
- ASPM (assembly factor for spindle microtubules)
- ATG9A (autophagy related 9A)
- ATP2C1 (ATPase secretory pathway Ca2+ transporting 1)
- B4GALT1 (beta-1,4-galactosyltransferase 1)
- BACE2 (beta-secretase 2)
- BASP1 (brain abundant membrane attached signal protein 1)
- BMAL1 (basic helix-loop-helix ARNT like 1)
- BRD4 (bromodomain containing 4)
- BSPRY (B-box and SPRY domain containing)
- C2 (complement C2)
- CACYBP (calcyclin binding protein)
- CALCRL (calcitonin receptor like receptor)
- CASP3 (caspase 3)
- CASP5 (caspase 5)
- CCDC15 (coiled-coil domain containing 15)
- CCL7 (C-C motif chemokine ligand 7)
- CD207 (CD207 molecule)
- CD8B (CD8 subunit beta)
- CDC42BPA (CDC42 binding protein kinase alpha)
- CEP83 (centrosomal protein 83)
- CHP2 (calcineurin like EF-hand protein 2)
- CIRBP (cold inducible RNA binding protein)
- CNOT6 (CCR4-NOT transcription complex subunit 6)
- CREB3L1 (cAMP responsive element binding protein 3 like 1)
- CREBZF (CREB/ATF bZIP transcription factor)
- CRIPT (CXXC repeat containing interactor of PDZ3 domain)
- CROCC (ciliary rootlet coiled-coil, rootletin)
- CSGALNACT2 (chondroitin sulfate N-acetylgalactosaminyltransferase 2)
- CSTF1 (cleavage stimulation factor subunit 1)
- CTNNA1 (catenin alpha 1)
- CUX1 (cut like homeobox 1)
- CYB561 (cytochrome b561)
- CYB5B (cytochrome b5 type B)
- CYP4A11 (cytochrome P450 family 4 subfamily A member 11)
- DDX19A (DEAD-box helicase 19A)
- DDX27 (DEAD-box helicase 27)
- DEDD (death effector domain containing)
- DLEC1 (DLEC1 cilia and flagella associated protein)
- DNAJC2 (DnaJ heat shock protein family (Hsp40) member C2)
- DOCK6 (dedicator of cytokinesis 6)
- DPT (dermatopontin)
- EAF2 (ELL associated factor 2)
- EIF3M (eukaryotic translation initiation factor 3 subunit M)
- ELK1 (ETS transcription factor ELK1)
- EMC9 (ER membrane protein complex subunit 9)
- EN1 (engrailed homeobox 1)
- ETS2 (ETS proto-oncogene 2, transcription factor)
- FAM13A (family with sequence similarity 13 member A)
- FLNA (filamin A)
- FMO2 (flavin containing dimethylaniline monoxygenase 2)
- FNDC3A (fibronectin type III domain containing 3A)
- FRZB (frizzled related protein)
- FUT6 (fucosyltransferase 6)
- GLUD1 (glutamate dehydrogenase 1)
- GRAMD1C (GRAM domain containing 1C)
- GREM2 (gremlin 2, DAN family BMP antagonist)
- GRN (granulin precursor)
- GYPB (glycophorin B (MNS blood group))
- GYS1 (glycogen synthase 1)
- H1-6 (H1.6 linker histone, cluster member)
- HADHB (hydroxyacyl-CoA dehydrogenase trifunctional multienzyme complex subunit beta)
- HARS1 (histidyl-tRNA synthetase 1)
- HIKESHI (heat shock protein nuclear import factor hikeshi)
- HLF (HLF transcription factor, PAR bZIP family member)
- HLTF (helicase like transcription factor)
- HMG20B (high mobility group 20B)
- HNRNPH2 (heterogeneous nuclear ribonucleoprotein H2)
- HOXA10 (homeobox A10)
- INPP1 (inositol polyphosphate-1-phosphatase)
- IPO13 (importin 13)
- KHDC4 (KH domain containing 4, pre-mRNA splicing factor)
- KLF3-AS1 (KLF3 antisense RNA 1)
- KLHL26 (kelch like family member 26)
- LAMA3 (laminin subunit alpha 3)
- LINC00588 (long independently transcribed non-coding RNA 588)
- LSR (lipolysis stimulated lipoprotein receptor)
- MAPKBP1 (mitogen-activated protein kinase binding protein 1)
- MIF (macrophage migration inhibitory factor)
- MNAT1 (MNAT1 component of CDK activating kinase)
- MTCL1 (microtubule crosslinking factor 1)
- MTDH (metadherin)
- NOSIP (nitric oxide synthase interacting protein)
- NUP93 (nucleoporin 93)
- OR10J1 (olfactory receptor family 10 subfamily J member 1)
- OXA1L (OXA1L mitochondrial inner membrane insertase)
- PCLAF (PCNA clamp associated factor)
- PCMT1 (protein-L-isoaspartate (D-aspartate) O-methyltransferase)
- PIN1 (peptidylprolyl cis/trans isomerase, NIMA-interacting 1)
- PLA2G4A (phospholipase A2 group IVA)
- PLEKHJ1 (pleckstrin homology domain containing J1)
- PMM2 (phosphomannomutase 2)
- PPIG (peptidylprolyl isomerase G)
- PRB1 (proline rich protein BstNI subfamily 1)
- PSME2 (proteasome activator subunit 2)
- PYGL (glycogen phosphorylase L)
- RAB3GAP1 (RAB3 GTPase activating protein catalytic subunit 1)
- RBM15B (RNA binding motif protein 15B)
- RETREG2 (reticulophagy regulator family member 2)
- RXYLT1 (ribitol xylosyltransferase 1)
- SPATA6L (spermatogenesis associated 6 like)
- SUGCT (succinyl-CoA:glutarate-CoA transferase)
- TMEM109 (transmembrane protein 109)
- TMEM97 (transmembrane protein 97)
- TOP2A (DNA topoisomerase II alpha)
- TPD52L2 (TPD52 like 2)
- TSPAN4 (tetraspanin 4)
- TSPAN6 (tetraspanin 6)
- WASHC4 (WASH complex subunit 4)
- WDR83OS (WD repeat domain 83 opposite strand)
- WIPF2 (WAS/WASL interacting protein family member 2)
- ZNF148 (zinc finger protein 148)
- ZNF451 (zinc finger protein 451)

Gene set: CPC009 MCF7 24H-acyclovir-10.0
